BRD-K10649245_-666_A375_6.0_h_10.0_um
Homo sapiens, Harmonizome dataset LINCS L1000 CMAP Signatures of Differentially Expressed Genes for Small Molecules

Set type: small molecule perturbation
Association: gene-small molecule associations by differential expression of gene following small molecule perturbation
Measurement: gene expression by L1000 assay

Increased expression (58):
1060P11.3, A2M, ACAA2, ADGRG6, ARG2, ARHGAP29, ARMCX2, ARNT2, AXL, AZGP1, CD93, CDH1, CHMP4A, CYP3A5, CYP4B1, DIPK1A, DPYSL3, DYRK3, EIF5A, FHL1, H1-2, HAPLN1, HBB, HSD17B6, IER3,
IGFBP5, JCHAIN, KRT18, KRT8, LAPTM5, LGALS1, LXN, ME2, NPY1R, PCK1, PCLO, PLA2G4A, PLIN2, PON2, PRAME, PRUNE2, PTPRC, RAI2, REEP1, RTN1, SCGB1D2, SCGB2A1, SEMA6A, SERPINB9, SGCE,
SRGN, ST6GALNAC5, TM4SF1, TPD52L1, TPM2, TSPAN31, WFDC1, WFS1

Decreased expression (18):
ALDH1A1, BCL2L1, CCND1, CLU, GLDC, GLUL, IFITM1, IL1R2, MCOLN1, NIBAN1, PIH1D1, PLTP, RELB, SERPING1, SPRR1A, TCN1, TENT5A, TSPAN3
